# CPC009 VCAP 24H-salmeterol-10.0

Organism: Homo sapiens
Source: Enrichr library LINCS L1000 Chem Pert
Set type: genes differentially expressed after treatment with a drug or compound
Resource: https://clue.io/

Up-regulated or higher (96):
AAGAB, ABCA4, ABCA5, ABCA6, ABL1, ADAMTS7, ADH5, ALOX5AP, APBA1, APBB2, APOE, ARHGAP28, ARHGEF3, ARID1A, ARID5B, ARIH1, ASMT, ATF7IP, ATP11B, ATP6V1F, ATXN7L1, BABAM2, BATF, BAX, BBS10,
BRD3OS, C1orf35, C6orf47, CA12, CACYBP, CALM1, CASP6, CASQ2, CCDC144A, CCL18, CCR1, CD84, CDK2, CDS2, CEBPD, CFAP45, CFH, CHEK2, CIZ1, CLCN7, CLTA, CORO1A, CXCL11, CYLD, CYP2R1,
DAP, DCTD, DCTN5, DICER1, DMWD, DNAJB4, DNAJC9, DPM2, DYNLL1, EPN2, ERG, F11R, FAM53B, GFAP, GHR, GLRX5, GPR161, HEXA, HLF, HPRT1, HRH3, IFNA2, IGLV2-23, INVS, KARS1,
KDM4C, MARS1, ME2, MFSD1, MOG, NAXD, NOL3, NOTCH1, NPRL3, NUP210, P2RY13, PAFAH1B1, PLS1, PRKAG2, PROS1, RASGRF1, RNF34, SOS2, TRAPPC6A, ZWILCH, ZWINT

Down-regulated or lower (99):
- CNOT4 (CCR4-NOT transcription complex subunit 4)
- COMMD4 (COMM domain containing 4)
- GPR137B (G protein-coupled receptor 137B)
- TEAD3 (TEA domain transcription factor 3)
- C8A (complement C8 alpha chain)
- CHD3 (chromodomain helicase DNA binding protein 3)
- DSP (desmoplakin)
- LAGE3 (L antigen family member 3)
- PSME2 (proteasome activator subunit 2)
- EIF4EBP1 (eukaryotic translation initiation factor 4E binding protein 1)
- C6orf62 (chromosome 6 open reading frame 62)
- CDKN2D (cyclin dependent kinase inhibitor 2D)
- ADI1 (acireductone dioxygenase 1)
- CAMSAP1 (calmodulin regulated spectrin associated protein 1)
- DBN1 (drebrin 1)
- ADAM5 (ADAM metallopeptidase domain 5 (pseudogene))
- FXYD7 (FXYD domain containing ion transport regulator 7)
- ADRB2 (adrenoceptor beta 2)
- C8orf44 (chromosome 8 putative open reading frame 44)
- IL1B (interleukin 1 beta)
- KCNK15 (potassium two pore domain channel subfamily K member 15)
- CES3 (carboxylesterase 3)
- BRCA2 (BRCA2 DNA repair associated)
- ADAMTS9 (ADAM metallopeptidase with thrombospondin type 1 motif 9)
- SPTAN1 (spectrin alpha, non-erythrocytic 1)
- ARHGAP26 (Rho GTPase activating protein 26)
- CPLANE1 (ciliogenesis and planar polarity effector complex subunit 1)
- ZC2HC1C (zinc finger C2HC-type containing 1C)
- CDC14A (cell division cycle 14A)
- ELK4 (ETS transcription factor ELK4)
- PRAMEF11 (PRAME family member 11)
- IKBKB (inhibitor of nuclear factor kappa B kinase subunit beta)
- ADSS2 (adenylosuccinate synthase 2)
- CAPZB (capping actin protein of muscle Z-line subunit beta)
- CNGB3 (cyclic nucleotide gated channel subunit beta 3)
- FAXDC2 (fatty acid hydroxylase domain containing 2)
- GUCY1A2 (guanylate cyclase 1 soluble subunit alpha 2)
- H2AC6 (H2A clustered histone 6)
- WASHC3 (WASH complex subunit 3)
- SHB (SH2 domain containing adaptor protein B)
- ACTR5 (actin related protein 5)
- ARF5 (ARF GTPase 5)
- DENR (density regulated re-initiation and release factor)
- ADM (adrenomedullin)
- CGREF1 (cell growth regulator with EF-hand domain 1)
- CD86 (CD86 molecule)
- PIP4K2B (phosphatidylinositol-5-phosphate 4-kinase type 2 beta)
- NALF2 (NALCN channel auxiliary factor 2)
- FTSJ1 (FtsJ RNA 2'-O-methyltransferase 1)
- PTPRK (protein tyrosine phosphatase receptor type K)
- COL2A1 (collagen type II alpha 1 chain)
- BAD (BCL2 associated agonist of cell death)
- DOCK5 (dedicator of cytokinesis 5)
- FGFR2 (fibroblast growth factor receptor 2)
- DCTN3 (dynactin subunit 3)
- MAPRE3 (microtubule associated protein RP/EB family member 3)
- CLIP1 (CAP-Gly domain containing linker protein 1)
- CHRNA6 (cholinergic receptor nicotinic alpha 6 subunit)
- C2CD2 (C2 calcium dependent domain containing 2)
- OXCT1 (3-oxoacid CoA-transferase 1)
- SMNDC1 (survival motor neuron domain containing 1)
- STAT5B (signal transducer and activator of transcription 5B)
- ADGRE3 (adhesion G protein-coupled receptor E3)
- MYL9 (myosin light chain 9)
- DDX17 (DEAD-box helicase 17)
- SNCA (synuclein alpha)
- DBT (dihydrolipoamide branched chain transacylase E2)
- GABRG2 (gamma-aminobutyric acid type A receptor subunit gamma2)
- ADCY1 (adenylate cyclase 1)
- CD320 (CD320 molecule)
- DLGAP1 (DLG associated protein 1)
- TPD52L2 (TPD52 like 2)
- FERMT2 (FERM domain containing kindlin 2)
- AKT1 (AKT serine/threonine kinase 1)
- ABHD2 (abhydrolase domain containing 2, acylglycerol lipase)
- LSR (lipolysis stimulated lipoprotein receptor)
- COA1 (cytochrome c oxidase assembly factor 1)
- HAUS6 (HAUS augmin like complex subunit 6)
- HGF (hepatocyte growth factor)
- EED (embryonic ectoderm development)
- AMH (anti-Mullerian hormone)
- B4GALT1 (beta-1,4-galactosyltransferase 1)
- DUSP3 (dual specificity phosphatase 3)
- DEGS1 (delta 4-desaturase, sphingolipid 1)
- ARRB2 (arrestin beta 2)
- ITGBL1 (integrin subunit beta like 1)
- KIFBP (kinesin family binding protein)
- TRAPPC13 (trafficking protein particle complex subunit 13)
- ARAP3 (ArfGAP with RhoGAP domain, ankyrin repeat and PH domain 3)
- TGFBR2 (transforming growth factor beta receptor 2)
- BCAP29 (B cell receptor associated protein 29)
- CCNC (cyclin C)
- ARF1 (ARF GTPase 1)
- GRK3 (G protein-coupled receptor kinase 3)
- BAIAP3 (BAI1 associated protein 3)
- GPX1 (glutathione peroxidase 1)
- ANKRD34C (ankyrin repeat domain 34C)
- CLK4 (CDC like kinase 4)
- HPCA (hippocalcin)
